Set: BRD-K23478508_-666_ASC_24.0_h_10.0_um
Species: Homo sapiens
Database: Harmonizome dataset LINCS L1000 CMAP Signatures of Differentially Expressed Genes for Small Molecules
Set type: small molecule perturbation
Association: gene-small molecule associations by differential expression of gene following small molecule perturbation
Measurement: gene expression by L1000 assay

Increased expression (181):
BTG3, CLCA4, ATP6V0B, RSRC2, SRSF7, TSC22D2, HMOX1, ATP6V1C1, ALKBH1, CFAP20, ABCG2, NUP58, KLK5, DNAJB9, S100A8, ATF3, RGS5, SFRP4, BTG1, OLFML2A, NCK1, USP15, DR1, CPB1, M6PR,
KDM6A, SGPP1, CKS2, SCYL3, CXCL1, CASP7, SERPINB2, SDCBP, XIST, ELF1, MAP1LC3B, KRT5, H2BC8, CDK1, DUSP14, CRABP1, IFRD1, ZNF165, SAMSN1, KRT13, ZC3H13, TOP2A, SLC38A2, KYNU, PPM1D,
PER2, ELANE, S100P, RAB11FIP1, PRRC2C, GTF2B, SCGB2A2, BAMBI, BCL2, CA1, TCF7L2, NEU1, FNDC3B, CHI3L1, ATP6V0D1, RYBP, ATAD2, ACP5, BMP2, REL, H1-2, RAE1, FTH1, SIK3, CA2,
PRG2, RABGGTB, GNPDA1, ZFP36L2, MMP9, H2AC8, PAFAH1B1, IL1R2, FOXJ3, GDF15, OSTM1, F2RL1, SWAP70, AZU1, PTTG1, CTSV, CPA3, CREBBP, SRSF10, IFI27, CDC25A, DLX2, GEM, TP53BP2, CXCL8,
ANKRD12, H2BC21, SLC3A2, HHEX, CCNH, LAMTOR3, S100A9, SCGB2A1, HMGB2, CYP1A1, BIRC5, CHIC2, UFM1, PSPC1, MCOLN1, GADD45A, KLF5, ARL8B, SEC62, ATG12, ATP6V1B2, KCNJ15, TXNL4B, SYPL1, SLC5A3,
EVI2A, FOXO1, SQSTM1, CDC50B, MSX1, HES1, UBE2C, DHRS9, DDIT3, CENPE, PPFIA1, FGFR3, KIDINS220, TENT5A, SLPI, RPS6KA5, CSTA, C3orf52, ESR1, SLC31A2, FGF13, UQCRH, RRAGD, STX3, SLC26A3,
1060P11.3, RAD21, PPP1R15A, DHRS2, MTF2, ATAD2B, ENPP2, AQP3, CXCL14, ATP6V1D, CXADR, TFAM, MCTP1, RSL1D1, POLR2K, KDM7A, GADD45B, CLEC2B, RLF, FGL2, LSM6, SAT1, TACSTD2, H2BC5, ZMYM2,
SPAG9, TEX10, ETS2, ZNF430, CRK, KLF4

Decreased expression (206):
ABCC3, ABCC4, ABHD2, ACAT1, ACAT2, ACLY, ADD1, ADSL, AHNAK2, AKR1B1, AKR1C2, AKR7A2, AKT1, ALDH1A3, ALDH3A1, ALDOC, AMACR, AMIGO2, ANXA4, ANXA6, ARHGAP1, ASL, ASMTL, ATP1A2, ATP2A2,
ATP8A1, BCHE, BDH1, BICC1, BIN1, BLTP2, BLVRA, BNIP3, BTN3A2, C14orf132, C1RL, CADPS2, CAPN2, CAVIN3, CBR1, CBR3, CBS, CCNI, CD151, CDC16, CDC42BPA, CETN2, CHL1, CHRDL1, COL6A1,
COX7A1, CPNE3, CRYZ, CSRP1, CTBP1, CYB5A, DCPS, DDIT4, DDX3Y, DES, DHRS7, DKK3, DNASE1L1, DPYSL3, DUSP4, ECI2, EHD3, EIF1AY, ELP1, ENDOD1, EPRS1, FAM114A1, FARP1, FASN, FDPS,
FLNA, FLOT2, G6PD, GALNT10, GAS1, GHR, GLRX, GNAI2, GPI, GRSF1, GSN, GTF3A, GYS1, HS3ST1, HSPA8, HSPB1, IDH2, IGF1R, IGFBP2, ILK, IMPA2, KDELR3, KDM5D, KEAP1, LIMCH1,
LOX, LOXL1, LSS, LTBP3, LYPLA1, MACF1, MAF, MAGED1, MAP1B, MAP3K6, MGLL, MGP, MSMB, MUM1, MVP, NACC2, NES, NHERF1, NIBAN1, NIPSNAP1, NNMT, NOL3, NR2F6, NREP, OBSL1,
PAICS, PAM, PCBD1, PDLIM2, PFKFB3, PFKP, PFN2, PGK1, PGLS, PIR, PKM, PKN1, PLCB3, PLCB4, PLCL1, PNMA2, POGLUT2, PPP1R3C, PRAF2, PRDX4, PRKCA, PRKD1, PRUNE2, PSIP1, PSMB8,
PTGIS, PTN, PYCR1, PYGL, RARRES1, RPS4Y1, RRAGA, RRAS, SCD, SCO2, SCRG1, SEMA5A, SERPINB6, SFXN3, SHMT2, SKIC3, SLC16A3, SLC16A4, SMARCD2, SMS, SMYD2, SORBS3, SPARC, SPATA20, SPOCK1,
SRPX, STK39, SULF1, SYNM, TBC1D16, TBCB, TBL1X, THBS2, THYN1, TM4SF1, TMEM14A, TMEM204, TNS1, TPM2, TRIOBP, TSC2, TSPAN8, TUBA1A, TUBB, TWF2, TYK2, UBL4A, UCHL1, URI1, USP34,
USP9Y, VCAN, VKORC1, WNT5A, ZCCHC24, ZIC1
